# Tryptamine Proligand Ahr Monoamine GSE39812 1

Organism: Mus musculus
Source: Enrichr library RNAseq Automatic GEO Signatures Mouse
Set type: genes differentially expressed between conditions of a GEO RNA-seq study

Up-regulated or higher (250):
Txlnb, Sbk1, Adipor2, Mocs1, Arl6ip5, Atf6b, Npepps, Spry4, Gclc, Cbx3-ps6, Apaf1, Pgm2l1, F5, Ptges, Nckap5l, Trp53inp2, Sass6, Gbp7, Rbm47, Gpalpp1, Tnfrsf10b, Cyp2s1, Hspa13, Gm9027, Myd88,
Ppm1k, Mia2, Naip2, Tapbpl, Met, Serpine1, Vps37a, Parp9, Pdik1l, Fosl1, Mfap1b, Slc1a5, Ptpn14, Col3a1, Pbxip1, Cpeb4, Pmm1, Gm4724, Arhgap22, Rp2, Limk1, Slc35f5, Synpo, Nfe2l2, Rigi,
Arhgap10, Map3k11, Ptprq, Rspry1, Bsdc1, Camk2g, Atosb, Trim12a, Zfp729b, Eif2ak1, Abcc4, Rps6kb1, Esrp2, Gas2l3, Ccdc186, Gpc1, Tnfaip2, Rab8b, Gm12918, Hmox1, Mmp14, Arl13b, Gpr15, Hspa4l, Rnf39,
Mob3c, Eif2ak2, Rhoq, Trp53inp1, Ajuba, 2810047C21Rik1, Elk1, Or2v1, Parp14, Timp2, Arhgef10l, Mast4, Pura, Pld3, Rab43, Zdhhc9, Ubtd1, Tada2b, Map3k20, Slc9a6, Gsdmd, Gm11847, Fzd7, Vat1, Exoc5,
Ppp2r3a, Tnfrsf1b, Scly, Prkca, Cyp1b1, Antxr2, Pfkfb3, Xdh, Pla2g4a, Rsf1, Clint1, Mark4, Zbtb7a, Cyth1, Suv39h2, Spin4, Dok4, Ccng1, Slc12a6, Egr1, Narf, Cxxc5, Adar, Ddias, Spast,
Tsku, Mocos, Zc3h3, Cpox, Tctn1, Nr1h4, Vwa5a, Sod3, Gm6685, Mindy2, Zfp280d, Gm12033, Atxn7, Slc17a5, Myof, Cln5, BC022687, Dbt, Cbx4, Ptbp3, Flywch1, Mxd4, Pald1, G430049J08Rik, Shisa4,
Txnrd1, Stat3, Ndrg1, Larp1b, Gbp2, Abhd4, Cdkn2aip, Entpd5, Adam10, Tmem71, Cdk20, Insig2, Hnf1b, Ppard, Nrg1, Nedd4l, Tmem43, Fbrs, Fas, Slc26a2, Sipa1l2, Osmr, Wbp1l, Ppp1r9b, Dyrk1b,
Eif4g3, Gsta4, Slc2a6, Capn1, Pof1b, Bclaf1, Usp12, Gas2l1, Kremen1, Pheta1, Map1a, Aldh3a1, Nlgn2, Cyp1a1, Bicra, Adh7, Adamts4, Cavin2, Tiparp, Zfp965, Pik3r3, Mrgpre, Ptpn1, Epn3, Rest,
Osbpl2, Bcl2l11, Pdcd5-ps, Mapk7, Gm2445, Stk40, Fbxl5, Foxq1, Ptgs1, Slc23a2, Cd109, Prpf40a, Ugt1a6a, Snx30, Smox, Tmem38b, Trdv4, Snap23, Col4a2, Chp1, N4bp2l1, Nqo1, Plk3, Tnxb, Malt1,
Acacb, Ero1a, Aldh3a2, Cerk, Ppl, Zfp758, Serpinb6c, Samtor, Slc8b1, Hif1an, Rnasel, Tbc1d23, Por, Calcoco1, Mknk1, Mpp2, Cldnd1, Erap1, Tmem87b, Cdc14b, Bach2, Slc16a13, Zfp800, Tbc1d16, AI464131

Down-regulated or lower (250):
1700030K09Rik, 1700037C18Rik, 6330549D23Rik, Abcd4, Acp6, Acsbg1, Acta2, Adsl, Agpat4, Akap7, Alad, Alb, Aldh1a1, Alkbh3, Angpt1, Armc6, Aspa, Atpsckmt, AU021092, Axdnd1, Babam2, Bckdhb, Bckdk, Bex3, Bnip1,
Borcs7, Bpgm, Btbd6, Ca2, Calr4, Caskin1, Ccdc159, Ccdc191, Ccdc68, Ccl17, Cdca7l, Cdpf1, Cep112, Cep57l1, Chd1l, Chst8, Ciart, Cldn4, Cnn3, Coq2, Cpt1b, Cst3, Ctns, Cttnbp2, Cx3cl1,
Cyren, Cyth4, Dcn, Ddah1, Ddx39b, Deaf1, Dhrs7b, Dlgap1, Dmap1, Dph1, Dtd2, Dynlt2a2, Egf, Eme1, Eno3, Enoph1, Eola1, Ercc1, Ermard, Fabp5, Fah, Faim, Fam107a, Fam171a1, Fam219b,
Fancf, Fancl, Fbxl6, Fh1, Fhl1, Fhl2, Flt4, Fst, Galnt15, Gapdh-ps16, Gfod2, Gfus, Ggnbp1, Gm10286, Gm11331, Gm14406, Gm14443, Gm14494, Gm14735, Gm2030, Gm20482, Gm2606, Gm29216, GM42688, Gm7247,
Gm8113, Gnb1l, Grip2, Gsdme, Gstt1, Gstz1, Gtf2h4, Guk1, H2-Eb1, H2-Q1, H2-Q10, H2-T7, Hacd2, Haghl, Haus7, Haus8, Hpcal1, Hpn, Idh3g, Idua, Ifi211, Ifi27, Ift88, Igfbp3, Il11ra1,
Il33, Inafm1, Itga7, Kcnk5, Mpp1, Klhl30, Klhl8, Krt14, Kxd1, Lrrc42, Lyrm9, Maged2, Malsu1, Maoa, Map2k6, Marchf2, Mesd, Mettl26, Mkx, Mogat2, Pfn2, Mpnd, mt-Co2, Mtg1, Myh14,
Myzap, Nanp, Naxd, Nectin3, Neil1, Nemp2, Tec, Ntaq1, Nthl1, Nup37, Odc1, Ofd1, Olfml3, Omp, Orc6, Pced1b, Pdgfb, Pdia5, Pex7, Pgap6, Pigf, Pisd-ps2, Pknox2, Plin2, Polr2i,
Polr3h, Ppcdc, Ppil3, Prmt3, Prorsd1, Pspc1, Ptdss2, Pwp1, Pwwp4a, Rae1, Rasgrp3, Rasl10b, Rdh10, Rgs3, Rmnd1, Rnaseh1, Rnaset2a, RP24-77E13.10, Rpia, Rpl3, Rps27rt, Rpusd3, Rsrp1, Saal1, Sec22a,
Serpinb1a, Serpinb1b, Serpinb2, Serpinb7, Sez6l2, Sgip1, Sh2d4a, Shld1, Shpk, Siral2, Slc16a4, Slc37a4, Smim8, Smn1, Smpd2, Spaar, Sprr1a, Ssu2, Stap2, Stk17b, Sybu, TAZ, Tgfb3, Thap3, Tk1,
Tkfc, Tmem143, Tnnc1, Tomm7, Traf3ip2, Trbc1, Trim45, Tsacc, Tst, Txnip, Tyms, Uchl3, Vcam1, Vcf2, Vil1, Vmn2r15, Wdr53, Wdr89, Wt1, Ypel3, Ypel4, Yy2, Znhit6, Zswim3, Zswim7

Study: GSE39812
